Organism: Homo sapiens
Source: Harmonizome dataset NIBR DRUG-seq U2OS MoA Box Gene Expression Profiles
Set type: drug perturbation
Association: gene-drug perturbation associations by differential expression of gene following drug perturbation
Measurement: gene expression by RNA-seq

Increased expression (1):
RHOT2

Decreased expression (1):
STK17A

Set: BE-65-HV88_10uM
Dose=10uM, Agomelatine, 5-HT2C Antagonists;Melatonin MT2 Agonists;Melatonin MT1 Agonists;melatonergic antidepressant targeting HTR2C, MTNR1A, MTNR1B (Novartis, 82148)
Link: https://pubchem.ncbi.nlm.nih.gov/compound/82148
